# Hemado

Organism: Homo sapiens
Source: Enrichr library LINCS L1000 Chem Pert Consensus Sigs
Set type: genes differentially expressed after treatment with a drug or compound
Resource: https://maayanlab.cloud/sigcom-lincs/#/Download

Up-regulated or higher (246):
CLCA4, DLD, SLC2A5, SLC14A1, DSC3, SPARCL1, STAM, CSF2RB, EXTL2, REXO2, CYP26B1, KRT6B, MSRB1, HPGDS, SLC15A2, SPON1, MCM6, BMP4, AKR1C3, AKR1C1, BBOF1, PRTN3, DHRS3, CNOT4, HIGD2A,
ALDH1A1, FGFBP1, CRABP2, IMPA2, BCAM, PRAME, COG7, NAV3, COX7A1, EHBP1, ENPP2, PLAGL1, MEOX2, PCNA, COG5, USP18, NXT2, RHOH, CXCL1, CDC20, ATP11B, ALDH3A1, CLTB, EIF5B, LGALS8,
FSCN1, IFNAR1, HEBP2, ATP10D, CD59, MCM5, MS4A6A, PCLAF, PROM1, MLF2, CA12, CCR7, MNDA, SPRR1B, KRT17, CENPU, MAP7, CA2, MFNG, SUB1, PLAC8, SPRR1A, SERPINB4, NUSAP1, S100A9,
SERPINB3, S100A7, S100A14, COPS7A, DEPTOR, SCGB2A1, KRT14, LY6D, SNCAIP, KRT5, IL33, PI3, KRT23, COL4A6, GALC, CYB5R2, IFIT1, ROCK2, SERPINB5, COL4A5, CORO1A, TMEM14A, TRIM29, CDK2AP1, SST,
KRT6A, TBC1D9, MX1, SACM1L, ZSCAN31, ZIC1, NLK, KLK6, RGCC, WDR7, DAAM1, IGFBP2, TCF4, RTL8C, PSMD3, PRPF19, KIF20A, MKNK1, TCN1, HOXB7, ZEB1, IFITM2, TUBB, MED24, SLC1A3,
HMG20B, HSPA2, CANT1, MLLT11, TGM2, MMP10, ADA, NME4, POLE2, VCAM1, SCGB1D2, RHOB, MAPK6, CEACAM1, LRIG1, DNAJC9, ZNF395, PHACTR2, VSNL1, PGAM1, DMXL1, REV3L, AKR1C2, BHMT2, PERP,
KIFAP3, IKZF1, PEPD, CD34, TNFAIP8, AKR1B10, UQCRFS1, RNASE1, AQP1, KLK10, YWHAH, KRT13, TNFSF10, RGL1, MRPS16, IFITM3, SELENOP, ITGB4, LYPD3, KLK8, TSPAN6, IFI44, MCM3, GPR37, KLK7,
GCLM, TPD52L1, C1S, PFKM, PALMD, LTF, BPGM, PRC1, STK26, TGFBR3, SERPINB9, C1QTNF3, HOXB2, PIGB, GUCY1A1, LIMK2, TIMM9, HPGD, MCM2, MSX1, SPON2, HLA-DQA1, FABP4, SMURF1, SPRR3,
S100A8, CLIC4, PPP2R3A, OSR2, MSL1, TARBP1, EMX2, CSRP2, ADAM28, CD74, DIPK1A, SERPINF1, MCOLN1, KANK1, CELSR1, RAB8A, CST7, GCLC, PITX1, ST6GAL1, NAA15, CD200, CALML3, PLSCR4, AP5M1,
CLCA2, ANGPT1, CCDC86, FUT9, PMM2, RCAN2, PLTP, PLSCR3, KLK5, KRT16, MFAP5, DCK, FCER1A, SRC, TYMS, PEX3, EFHD1, IFITM1, UPK1B, HLA-DRA, GRIA2

Down-regulated or lower (247):
KLF6, ADIRF, CYP4B1, SEMA5A, IL6ST, TNS3, FBXW12, YTHDF1, ENO3, SGK1, MSLN, C4BPA, MAFB, TSPAN8, ALDOA, CRABP1, NDUFB11, CTSE, EDF1, MAP4K4, PRNP, CLEC1B, LOXL2, NEBL, NAV2,
CCL20, SLC25A37, RASSF4, SFTPA2, MT1X, STXBP2, NKX2-1, MTMR11, MT1E, SMCO4, TMEM255A, PTK6, HTATIP2, ZBTB18, PAEP, STC1, SLCO1B3, TSC22D1, NVL, SLC39A8, MKNK2, DDIT4, GPM6B, ENPP1, NR4A1,
LRP4, OGT, NANS, PTX3, MT1HL1, EBP, DLK1, DPYSL3, TGFBR2, KCNJ16, ABCA3, SURF1, CHP1, TMED2, MT1H, THBS1, MT1F, ERAP2, ZNF721, SLC2A3, SCD, SORD, TUBB2B, N4BP2L2, TM9SF3,
CNIH3, GBP2, CCNI, FBP1, SMARCC1, MXRA7, PGC, TFPI2, CSGALNACT2, CHI3L1, LEFTY1, CEP57, RGS1, PDE8B, MICAL2, SEC11A, PLS3, CALCA, FRMD4A, JMJD6, JADE3, NKX2-2, FN1, CHIC2, AREG,
HERPUD1, HOMER1, DMBT1, TG, MT2A, SGCE, HAMP, SDC4, ZNF160, GNAI1, MAOA, FLNA, ALCAM, TF, ASPN, TKT, INHBE, PDGFC, HNRNPH1, XPNPEP1, EGR3, CIRBP, HEXB, NFATC3, MAP1B,
GGCT, NOTCH2NLA, CD3D, IRS2, MCL1, EDIL3, PHLDA1, SLC35G2, KRT8, S100A10, OPHN1, MOXD1, HSPA6, ALB, RAB11FIP1, PADI2, SPINK1, TOB1, PDGFA, CNIH4, RFX5, ATP5MC2, SFTPC, LGALS3, BHLHE41,
ATP8B1, BGN, ITM2A, TREM1, CLEC7A, NFIB, EPCAM, DNAJB4, ODC1, DIRAS3, B3GAT1, XPOT, RELN, ITGB3, KLHL24, NAP1L1, ID4, SET, MRPS2, RPS26, PDIA3, RNF128, GNG11, SARAF, PDK4,
CTTN, ATP1A1, TMT1A, SFTPB, TLR4, CXCL9, RCN1, ZNF652, HMOX1, SCG3, ZBTB20, SCD5, SERPINA1, MT1M, TCIM, LCAT, RPS27L, CDH2, ZBTB16, PHLDA2, CD1D, TIMM17B, CDKN1A, SFTPD, GAD1,
KRT18, FGG, CXADR, ATF3, TMED3, CBS, TNIK, COL9A3, SPARC, SMS, DIAPH2, PQBP1, SLC67A1, SLC7A5, CRISPLD2, GAS1, COBL, ASAP1, EGR2, DKK3, PBX3, PAN2, RAP1GAP2, GSPT2, BEX1,
ATP10B, ASNS, NR1D2, PRR11, G0S2, DDIT3, GPRC5A, NMRK1, NR4A2, EIF5A, UPP1, LPL, PFKFB3, ID1, PCDH9, SERPINA3, AGR2, ADGRG2, HAUS2, TUBB6, MAP1LC3B, CDV3
